CPC018 NPC 24H-parthenolide-10.0
Homo sapiens, Enrichr library LINCS L1000 Chem Pert

Set type: genes differentially expressed after treatment with a drug or compound
Resource: https://clue.io/

Up-regulated or higher (64):
AAGAB, ABCA6, ACAA2, ADAM17, ADCYAP1, ADRA1A, AGO2, AOX1, ATP6V0E1, CACNB2, CCKAR, CCND2, CEP97, CGGBP1, CLCNKB, CNOT7, COPZ1, CTF1, DPF2, DTL, ERAP1, ERLIN1, FAM131B, FAM234B, GFI1,
GNL3L, GUF1, HEMK1, IFNGR1, IGFALS, JAK3, JMJD7, KAZN, KCNF1, KCNK5, LAG3, LEPR, LLPH, MBNL1, MEAK7, MLNR, NPHS1, NPHS2, NPPB, NR0B1, NR0B2, OPRPN, P4HA2, PMAIP1, POU3F2,
PRNP, PRR5, SLC5A6, SMC1A, SNHG20, TAOK1, TFCP2, TGFBR2, TNK2, VIPAS39, ZNF839, ZNF93, ZNRF4, ZP2

Down-regulated or lower (75):
- BCL7A (BAF chromatin remodeling complex subunit BCL7A)
- CR2 (complement C3d receptor 2)
- ENPP1 (ectonucleotide pyrophosphatase/phosphodiesterase 1)
- EGFL6 (EGF like domain multiple 6)
- CLN5 (CLN5 lysosomal BMP synthase)
- BMP5 (bone morphogenetic protein 5)
- ESRRA (estrogen related receptor alpha)
- CDC25A (cell division cycle 25A)
- KIFBP (kinesin family binding protein)
- TGFBR2 (transforming growth factor beta receptor 2)
- CALR (calreticulin)
- FGA (fibrinogen alpha chain)
- AJAP1 (adherens junctions associated protein 1)
- HTR2C (5-hydroxytryptamine receptor 2C)
- APPBP2 (amyloid beta precursor protein binding protein 2)
- ATP8B2 (ATPase phospholipid transporting 8B2)
- UBE3B (ubiquitin protein ligase E3B)
- CD27 (CD27 molecule)
- RETREG2 (reticulophagy regulator family member 2)
- H2BC12 (H2B clustered histone 12)
- OGFOD2 (2-oxoglutarate and iron dependent oxygenase domain containing 2)
- DCUN1D4 (defective in cullin neddylation 1 domain containing 4)
- NUCB1 (nucleobindin 1)
- NET1 (neuroepithelial cell transforming 1)
- MAGEB2 (MAGE family member B2)
- EFCAB11 (EF-hand calcium binding domain 11)
- HNRNPL (heterogeneous nuclear ribonucleoprotein L)
- ABCF1 (ATP binding cassette subfamily F member 1)
- SKP1 (S-phase kinase associated protein 1)
- RAI14 (retinoic acid induced 14)
- CALML5 (calmodulin like 5)
- TMEM230 (transmembrane protein 230)
- MAPKBP1 (mitogen-activated protein kinase binding protein 1)
- HFE (homeostatic iron regulator)
- DNAJC1 (DnaJ heat shock protein family (Hsp40) member C1)
- BAD (BCL2 associated agonist of cell death)
- LSR (lipolysis stimulated lipoprotein receptor)
- BHLHE40 (basic helix-loop-helix family member e40)
- GRK3 (G protein-coupled receptor kinase 3)
- BNIP3L (BCL2 interacting protein 3 like)
- ASGR2 (asialoglycoprotein receptor 2)
- CDC23 (cell division cycle 23)
- IDH2 (isocitrate dehydrogenase (NADP(+)) 2)
- ALDOA (aldolase, fructose-bisphosphate A)
- AK2 (adenylate kinase 2)
- ANKRD34C (ankyrin repeat domain 34C)
- ADCY2 (adenylate cyclase 2)
- CA7 (carbonic anhydrase 7)
- CPLANE1 (ciliogenesis and planar polarity effector complex subunit 1)
- CDC14B (cell division cycle 14B)
- ACTR5 (actin related protein 5)
- CALM3 (calmodulin 3)
- CACNA1I (calcium voltage-gated channel subunit alpha1 I)
- ELAVL1 (ELAV like RNA binding protein 1)
- STAT5B (signal transducer and activator of transcription 5B)
- NGRN (neugrin, neurite outgrowth associated)
- ARTN (artemin)
- DPT (dermatopontin)
- CDKN2D (cyclin dependent kinase inhibitor 2D)
- ELN (elastin)
- ZNF862 (zinc finger protein 862)
- APOC4 (apolipoprotein C4)
- ELK1 (ETS transcription factor ELK1)
- KCNA6 (potassium voltage-gated channel subfamily A member 6)
- LINC00574 (long independently transcribed non-coding RNA 574)
- LBR (lamin B receptor)
- RAB27A (RAB27A, member RAS oncogene family)
- GATA4 (GATA binding protein 4)
- ARHGAP35 (Rho GTPase activating protein 35)
- EPAS1 (endothelial PAS domain protein 1)
- AKT1 (AKT serine/threonine kinase 1)
- MYL9 (myosin light chain 9)
- ERG (ETS transcription factor ERG)
- CKLF (chemokine like factor)
- CIAO3 (cytosolic iron-sulfur assembly component 3)
